# Digitoxin_A-427

Organism: Homo sapiens
Source: Harmonizome dataset Tahoe Therapeutics Tahoe 100M Perturbation Atlas
Set type: drug perturbation
Association: gene-drug perturbation associations by differential expression of gene following drug perturbation
Measurement: gene expression by RNA-seq

Digitoxin perturbation in A-427 cell line (Tahoe Therapeutics)

Increased expression (100):
- HSP90AB1 (heat shock protein 90 alpha family class B member 1)
- TXNRD1 (thioredoxin reductase 1)
- SLC2A3 (solute carrier family 2 member 3)
- ITGB1 (integrin subunit beta 1)
- ERRFI1 (ERBB receptor feedback inhibitor 1)
- HNRNPA2B1 (heterogeneous nuclear ribonucleoprotein A2/B1)
- SLC38A2 (solute carrier family 38 member 2)
- NPM1 (nucleophosmin 1)
- UBC (ubiquitin C)
- EEF2 (eukaryotic translation elongation factor 2)
- DCBLD2 (discoidin, CUB and LCCL domain containing 2)
- PDK4 (pyruvate dehydrogenase kinase 4)
- EIF4A2 (eukaryotic translation initiation factor 4A2)
- KDM3A (lysine demethylase 3A)
- CXADR (CXADR cell adhesion molecule)
- HSPD1 (heat shock protein family D (Hsp60) member 1)
- CPOX (coproporphyrinogen oxidase)
- KIF5B (kinesin family member 5B)
- CAMTA1 (calmodulin binding transcription activator 1)
- BIRC6 (baculoviral IAP repeat containing 6)
- NEK7 (NIMA related kinase 7)
- EGLN1 (egl-9 family hypoxia inducible factor 1)
- PCBP2 (poly(rC) binding protein 2)
- ECT2 (epithelial cell transforming 2)
- XPO1 (exportin 1)
- HSPA4 (heat shock protein family A (Hsp70) member 4)
- LDHA (lactate dehydrogenase A)
- ASPH (aspartate beta-hydroxylase)
- SQSTM1 (sequestosome 1)
- FXR1 (FMR1 autosomal homolog 1)
- ATP11A (ATPase phospholipid transporting 11A)
- RRM2 (ribonucleotide reductase regulatory subunit M2)
- BIRC2 (baculoviral IAP repeat containing 2)
- TENM3 (teneurin transmembrane protein 3)
- LOC112694756 (uncharaterized LOC112694756)
- IPO7 (importin 7)
- HNRNPU (heterogeneous nuclear ribonucleoprotein U)
- NDUFV2 (NADH:ubiquinone oxidoreductase core subunit V2)
- HIVEP2 (HIVEP zinc finger 2)
- ZNF217 (zinc finger protein 217)
- HSPA8 (heat shock protein family A (Hsp70) member 8)
- PTGES3 (prostaglandin E synthase 3)
- ENO1 (enolase 1)
- GASK1B (golgi associated kinase 1B)
- GJA1 (gap junction protein alpha 1)
- PHLDA1 (pleckstrin homology like domain family A member 1)
- PPP2R2A (protein phosphatase 2 regulatory subunit Balpha)
- G3BP1 (G3BP stress granule assembly factor 1)
- SPAG9 (sperm associated antigen 9)
- UAP1 (UDP-N-acetylglucosamine pyrophosphorylase 1)
- PUM2 (pumilio RNA binding family member 2)
- CEP192 (centrosomal protein 192)
- ADAM17 (ADAM metallopeptidase domain 17)
- TNPO1 (transportin 1)
- OXR1 (oxidation resistance 1)
- ETNK1 (ethanolamine kinase 1)
- EPHA6 (EPH receptor A6)
- PRKDC (protein kinase, DNA-activated, catalytic subunit)
- EIF4A1 (eukaryotic translation initiation factor 4A1)
- PJA2 (praja ring finger ubiquitin ligase 2)
- CEP95 (centrosomal protein 95)
- HSP90B1 (heat shock protein 90 beta family member 1)
- WRN (WRN RecQ like helicase)
- MARCHF6 (membrane associated ring-CH-type finger 6)
- GSK3B (glycogen synthase kinase 3 beta)
- USP9X (ubiquitin specific peptidase 9 X-linked)
- CKAP5 (cytoskeleton associated protein 5)
- GPBP1 (GC-rich promoter binding protein 1)
- TBL1XR1 (TBL1X/Y related 1)
- PDE4B (phosphodiesterase 4B)
- WDR43 (WD repeat domain 43)
- SPTBN1 (spectrin beta, non-erythrocytic 1)
- ADGRG6 (adhesion G protein-coupled receptor G6)
- CCT5 (chaperonin containing TCP1 subunit 5)
- AXIN2 (axin 2)
- PABPC1 (poly(A) binding protein cytoplasmic 1)
- UBR4 (ubiquitin protein ligase E3 component n-recognin 4)
- EEF1A1 (eukaryotic translation elongation factor 1 alpha 1)
- LRPPRC (leucine rich pentatricopeptide repeat containing)
- HDLBP (high density lipoprotein binding protein)
- HNRNPH1 (heterogeneous nuclear ribonucleoprotein H1)
- MATR3 (matrin 3)
- MDN1 (midasin AAA ATPase 1)
- THOC1 (THO complex subunit 1)
- APP (amyloid beta precursor protein)
- MYL6 (myosin light chain 6)
- SMCHD1 (structural maintenance of chromosomes flexible hinge domain containing 1)
- CTNNA1 (catenin alpha 1)
- MTAP (methylthioadenosine phosphorylase)
- BRD2 (bromodomain containing 2)
- KLHL24 (kelch like family member 24)
- PSMD2 (proteasome 26S subunit ubiquitin receptor, non-ATPase 2)
- MYL12A (myosin light chain 12A)
- CHD1 (chromodomain helicase DNA binding protein 1)
- AKT3 (AKT serine/threonine kinase 3)
- SBNO1 (strawberry notch homolog 1)
- HSPA5 (heat shock protein family A (Hsp70) member 5)
- CRISPLD1 (cysteine rich secretory protein LCCL domain containing 1)
- BRWD1 (bromodomain and WD repeat domain containing 1)
- DYNC1H1 (dynein cytoplasmic 1 heavy chain 1)

Decreased expression (100):
NLGN1, TMSB10, EGR1, PTMA, LRRTM4, VIM, ANKRD12, RAB7A, ERO1A, EHBP1, ACTG1, RPL35A, PITPNC1, SEMA3A, RPS19, RPS6, TPT1, HSP90AA1, LOC102724023, RPS8, NHSL1, RPL37A, DST, RPLP2, FTL,
RPLP1, KLF6, JMJD1C, SMURF2, SCD, SLC7A11, DDIT3, CUX1, BABAM2, DPYD, CSMD3, RPS23, GAPDH, SERPINB2, MACF1, TPM4, CNRIP1, KCNQ5, HMGA2, RAD51B, RASAL2, RPS29, RIMS2, RPS13, DTNA,
RPS12, LRRC23, RPL36, NAV3, KSR2, RPL34, S100A9, R3HDM2, RPS27, KPNB1, RPL9, GNAS, S100A10, SRGAP1, PFN1, CDH12, ASAP1, MYL12B, ANK2, MYADM, MAP1LC3B, L3MBTL4, PHACTR4, RBMS3, THSD4,
MSRB3, RPL37, SUPT3H, PRR16, RPS10, SSH2, AFF4, IGF2BP2, MAP1B, RPL12, CUBN, ATRX, PSMA7, LRMDA, RPL31, HMGA1, TANC2, HMGB1, RPS14, INTS6, PDE4D, TUBA1B, RPL36A, NEBL, TNFRSF10B
